Organism: Mus musculus
Source: Enrichr library RNAseq Automatic GEO Signatures Mouse
Set type: genes differentially expressed between conditions of a GEO RNA-seq study

Up-regulated or higher (250):
Aarsd1, Abcb7, Acadl, Acp1, Acp6, Adam23, Adprs, Afg3l2, Aifm1, AIM1, Akap7, Akr1b1, Aox1, Arhgap11a, Arhgdib, Atg12, Atoh8, Atp6v1b2, Atp8b4, BC022687, BC030336, Bdkrb1, Bmper, Bud23, C1qbp,
C9orf72, Cacna1c, Capg, Cbx1, Ccl25, Ccl8, Ccn5, Ccp110, Cd1d1, Cd24a, Cd2ap, Cdc34, Cdk8, Cdt1, Cebpz, Cela1, Cep128, Cgas, Chfr, Chic1, Chlsn, Ciapin1, Cisd2, Col22a1, Cplx2,
Ctsb, Cxcl5, Cytip, D030056L22Rik, Ddx10, Ddx18, Ddx51, Dkk2, Dnajb14, Dnmt3l, Dohh, Dync1li2, Dynll2, Emc8, Eri1, Erlin1, Ermp1, Esd, Fam135b, Fktn, Fmr1, Foxf2, Fth1, Ftsj3, Gabarapl1,
Galk2, Gbe1, Gclc, Gfm1, Gla, Glrx5, Gm43517, Gm6644, Golt1b, Gpnmb, Grik2, Grip2, Grpr, Gsr, H2ax, Hdgf, Hmgb2, Hnrnpul2, Hspd1, Ide, Il6ra, Ilf2, Immt, Imp4, Impact,
Ipo8, Ivd, Jakmip3, Josd1, Kcnj15, Kifc3, Layn, Lonp1, Lrpprc, Lvrn, Lyplal1, Macrod1, Mapk14, Hgf, Mgp, Mib1, Mitf, Mlkl, Mreg, Msl3, Mtcl1, Mybbp1a, Myo1d, Naa25, Nacc2,
Nadk2, Ncapd3, Ncbp1, Nemf, Nemp1, Nhp2, Nle1, Nlk, Noc4l, Nol6, Nol8, Nop2, Nop56, Nsun2, Nucleolin, Nudcd1, Nudcd2, Nudt13, Nudt9, Orc2, Otud4, Pank2, Pcbp3, Pcx, Pgp,
Phex, Phospho1, Plagl2, Plekhm2, Plpbp, Pnpla7, Poc5, Polr1g, Ppa1, Ppan, Ppil4, Prkg1, Prpf31, Psma1, Psma7, Psmc2, Psmc4, Psmc6, Psmd1, Psmd3, Ptbp1, Ptgr3, Ptrh1, Pus1, Pus7,
Qrsl1, Racgap1, Ranbp3l, Rangap1, Rbpj, Rbpj-ps3, Rbpms, Rcan2, Rcc1l, Rcc2, Rfc5, Rfwd3, Rgs17, Rgs4, Rida, Rnasek, Rnf115, Rnf126, Rnf5, Rnmt, RP24-560O24.2, Rpia, Rpl5, Rps19bp1, Rrp1b,
Sdad1, Sephs2, Serpina3n, Setd7, Sf3a3, Spp1, Slc19a2, Slc25a13, Slc35f6, Slc35g1, Sltm, Smc5, Smyd3, Snrpb, Xdh, Sox5, Sparcl1, Spryd3, St13, Suclg2, Supt5, Tbc1d15, Tfdp1, Tgfb2, Thbs2,
Tmem132a, Tnfrsf1b, Tnr, Togaram1, Trap1, Trem2, Trim56, Tsc22d1, Tsr1, Tubg1, Ugt1a7c, Uqcrc1, Usp12, Usp19, Usp25, Utp14a, Vcp, Vip, Wbp2, Wdr46, Wdr5, Wdr77, Zbtb7a, Zfp597, Zmym2

Down-regulated or lower (250):
Pxdn, 1700025G04Rik, Jpt2, Slc66a3, Col6a2, Dennd2a, Cln6, Thbd, Fam131b, Septin2, Dhcr7, Rmnd5a, Ass1, Chmp1b, Syt13, Ltbp2, Mpp7, Ids, Rgp1, Cpne3, Prcp, Wasf3, Megf9, Mapk1, Pigt,
Ly6a, Dhcr24, Tecr, Mcrip1, Mmut, Slc25a23, Ctnna1, Marveld1, Erbb2, Dkk3, Prdx6, Zc4h2, Fads1, Scd2, Prdx3, Pnp, Ltbp4, Rnf112, App, Pik3cd, Bgn, Rabl6, Pskh1, Cog1, Tvp23b,
Papss2, Acot7, Elovl6, Mgat4b, Brd9, Plekha4, Myl6, Pcdh19, Crlf1, Mvd, Ttc5, Ppp6r1, Gas6, Clcn2, Igf2bp3, Septin9, Elmo2, Tapbp, Paqr8, Man1a2, Amotl1, Sgsm2, Dcakd, B4galt2, Pi16,
Pcdh18, Atp5f1b, Adgrl3, Anxa6, Cpne1, Tns2, Tspan5, Endod1, Trappc13, Chrd, Drap1, Col11a1, Acat2, Cthrc1, Cd200, Cd81, Fads3, Psd, Hspa2, Sez6l2, Mturn, Unc119b, Ano6, Eef2k, Nudt3,
Acly, Habp4, Apmap, Entpd5, Msrb1, Ehd2, Coa5, Plxnb1, Tmpo, Wbp1, Pltp, Hsd17b12, Tm7sf2, Gna12, Tm7sf3, Grik5, Ppp2r5c, Hsp90ab1, Rgs19, Lpp, Src, Col6a1, Lgi4, Zmat3, Col5a3,
Sh3gl3, Npnt, Psmc1, Clstn1, Casp9, Scd1, Sgcb, Phgdh, Sbno1, Dpysl3, Lman2, Pcdhb5, Evc2, Ubqln2, Magt1, Spire1, Gale, Tspan9, Acss2, Fdps, Selenon, Atf5, Gpsm2, Magee1, Npr2,
Ddah2, Cpe, Slc23a2, Tspan14, Asap2, Gria3, Dhx35, Zyg11b, Col18a1, Sdc3, Fam171a1, Arf5, Tead2, Aldh6a1, Igf2r, 2810025M15Rik, Edil3, Arap1, Ptgfrn, Pkia, Gyg1, Sorcs2, Fkbp14, Fads2, Camsap1,
Aebp1, Col5a1, Phldb1, Tnfsf12, Morn4, Itgb3, Atp5f1a, Rnase4, Pigs, Paqr4, Fabp5, Acaca, Scarb1, Fkbp1b, Cbx6, Slc20a2, Capns1, Vangl2, Srd5a3, Slc2a6, Rbp1, Abtb3, Adamts6, Sned1, Map4,
Crabp1, Yipf1, Cpne8, Fbxl4, Phldb2, Ppp2r1b, Stim2, Cacna1g, Llgl1, Erc1, Yap1, Lrp4, Apln, Klhl5, Kitl, Map1s, Apbb1ip, Prkd3, Nsdhl, Adamts7, Mmp11, Dcxr, Sdcbp, Jup, Eif2d,
Edem3, Tubb3, Apbb2, Scara5, Dazap2, Cd34, Esyt1, Faf2, Col5a2, Acsl3, Arhgef10, Gbp2, Large1, Cd47, Pcdhb6, Smoc2, Arpc1a, Cd109, Emilin2, Anpep, Gli1, Dera, Ctxn1, Vegfb, Gmcl1

Gene list: Lap2Α Required Mrtf-A-Srf Activity GSE159369 1
Study: GSE159369
